CPC018 HEPG2 6H-amiodarone hydrochloride-10.0
Homo sapiens, Enrichr library LINCS L1000 Chem Pert

Set type: genes differentially expressed after treatment with a drug or compound
Resource: https://clue.io/

Up-regulated or higher (85):
ACO2, ADAM23, ADAM28, ADAMTS7, ADH5, ADRA2A, APBA1, APEH, ARIH1, ASRGL1, ATAD2, ATP5F1D, ATXN10, ATXN2L, ATXN7L1, BAIAP2, BCLAF1, BLOC1S1, BMP10, C11orf71, C1orf35, C5, CA14, CAB39, CBLL1,
CCL25, CDC40, CDC42EP4, CENPS, CEP76, CFH, CHRDL1, CHRNA9, CLPX, COL4A3, CPN2, CPSF6, CROCC, CSNK2A1, CYP46A1, DPM2, EEA1, ELOVL2, FAIM, FBXL12, FERMT2, FOSL2, GABRB3, GLMN, GNB5,
GTF2E2, HDGFL3, HEMK1, HIGD1B, HIGD2A, HSD17B11, HTR5A, INF2, ITGB5, ITGB6, ITPR1, JPT2, KIF5C, KIRREL1, KNL1, LAP3, LGI1, MNAT1, MVB12B, MYO10, NUP62, PAN2, PGRMC1, PRCP, PTPRF,
RHOV, SLC5A6, SMNDC1, SORBS3, TFPI, TLCD3A, UTP14A, UTP25, VAPB, YME1L1

Down-regulated or lower (53):
PMPCA P2RY2 ABCG1 BMP3 PKLR CUL4B NR2F6 HAVCR1 RBCK1 DHRS2 NPAS1 ANK2 PRDX6 GATA3 PNLIPRP2 ST3GAL6 RETREG2 NPBWR2 ITIH4 P2RY14 IDH3A COPZ2 ACOX1 NRF1 ACAA1
CYP1A1 DTNA NPR2 ABCC3 SLCO5A1 MELK PMP22 CASQ2 EPS8 DAXX EHMT1 SCRN1 ITGB3 AFF1 JMJD7 CCL5 KRT31 GFAP EPRS1 HSPA1A ARHGAP28 CTSD CCND3 NUP188 CD320
RARB HHEX TMEM109
